Dexmedetomidine_SNU-423
Homo sapiens, Harmonizome dataset Tahoe Therapeutics Tahoe 100M Perturbation Atlas

Dexmedetomidine perturbation in SNU-423 cell line (Tahoe Therapeutics)

Set type: drug perturbation
Association: gene-drug perturbation associations by differential expression of gene following drug perturbation
Measurement: gene expression by RNA-seq

Increased expression (100):
NAMPT MT2A TPT1 PAPPA SDC4 KDM3A AKAP12 WSB1 CAVIN1 BASP1 STC1 PRRC2A AMPD3 SMAD3 RASA3 HIF1A MT1X RPL14 TRAF3IP2 FAM20C MLPH ST13 RPL26 IGFN1 RPL38
MAP3K5 PFKFB3 KLF6 UBE2I OGA FLNA DAB2 HLA-C YBX3 ANLN ARL6IP1 SMOX SAFB2 ABTB3 PRKRIP1 ERGIC1 GNAS MKI67 BCAR3 ADAMTS14 PID1 TEX10 KLF7 WAPL RBM25
POLR2A PRR11 RNF169 DCBLD2 TMSB4X H1-4 MIDN CEP95 NECTIN2 KIF4A MAFG DENND5A GAS2L3 ZCCHC2 PRPF6 P4HA2 BRWD3 PHRF1 SLCO4A1 OSMR TMEM41B LIF NT5E DDX5 RPS24
H1-0 PABPN1 ZNF267 CENPE THBS2 ZBTB7A TPD52L2 ATXN2L DOT1L LENG8 AHNAK CHIC2 CWF19L1 CSNK1E EWSR1 INHBA RTF2 G2E3 STK17A UBE2D2 BCL6 MDC1 SLC25A5 FUS RAB13

Decreased expression (100):
- SOD2 (superoxide dismutase 2)
- GAPDH (glyceraldehyde-3-phosphate dehydrogenase)
- FN1 (fibronectin 1)
- VIM (vimentin)
- SPARC (secreted protein acidic and cysteine rich)
- FNDC3B (fibronectin type III domain containing 3B)
- FRMD4A (FERM domain containing 4A)
- IQCJ-SCHIP1 (IQCJ-SCHIP1 readthrough)
- LDHA (lactate dehydrogenase A)
- HDAC9 (histone deacetylase 9)
- TRIO (trio Rho guanine nucleotide exchange factor)
- CADM1 (cell adhesion molecule 1)
- HSP90AB1 (heat shock protein 90 alpha family class B member 1)
- B2M (beta-2-microglobulin)
- HSP90B1 (heat shock protein 90 beta family member 1)
- DST (dystonin)
- CD44 (CD44 molecule (IN blood group))
- PDE10A (phosphodiesterase 10A)
- PLIN2 (perilipin 2)
- GBE1 (1,4-alpha-glucan branching enzyme 1)
- EDIL3 (EGF like and discoidin domains 3)
- VCL (vinculin)
- ENO1 (enolase 1)
- SERPINE1 (serpin family E member 1)
- VCAN (versican)
- PABPC1 (poly(A) binding protein cytoplasmic 1)
- IGFBP3 (insulin like growth factor binding protein 3)
- FTL (ferritin light chain)
- MARCKS (myristoylated alanine rich protein kinase C substrate)
- KCNMA1 (potassium calcium-activated channel subfamily M alpha 1)
- ZSWIM6 (zinc finger SWIM-type containing 6)
- MYOF (myoferlin)
- RPS6 (ribosomal protein S6)
- EGR1 (early growth response 1)
- LAMP2 (lysosome associated membrane protein 2)
- FTH1 (ferritin heavy chain 1)
- IMMP2L (inner mitochondrial membrane peptidase subunit 2)
- VEGFA (vascular endothelial growth factor A)
- TANC2 (tetratricopeptide repeat, ankyrin repeat and coiled-coil containing 2)
- P4HA1 (prolyl 4-hydroxylase subunit alpha 1)
- UBC (ubiquitin C)
- DIAPH2 (diaphanous related formin 2)
- PKM (pyruvate kinase M1/2)
- MORF4L2 (mortality factor 4 like 2)
- RAB7A (RAB7A, member RAS oncogene family)
- HMGA2 (high mobility group AT-hook 2)
- LPP (LIM domain containing preferred translocation partner in lipoma)
- FNIP1 (folliculin interacting protein 1)
- CTSD (cathepsin D)
- APLP2 (amyloid beta precursor like protein 2)
- HSP90AA1 (heat shock protein 90 alpha family class A member 1)
- PLOD2 (procollagen-lysine,2-oxoglutarate 5-dioxygenase 2)
- ZFP36L1 (ZFP36 like 1 zinc finger CCCH-type)
- ATXN1 (ataxin 1)
- CANX (calnexin)
- P4HB (prolyl 4-hydroxylase subunit beta)
- CALR (calreticulin)
- QKI (QKI, KH domain containing RNA binding)
- DLG1 (discs large MAGUK scaffold protein 1)
- EXT1 (exostosin glycosyltransferase 1)
- TNS3 (tensin 3)
- RBMS3 (RNA binding motif single stranded interacting protein 3)
- ASPH (aspartate beta-hydroxylase)
- IFIT2 (interferon induced protein with tetratricopeptide repeats 2)
- SQSTM1 (sequestosome 1)
- COL8A1 (collagen type VIII alpha 1 chain)
- UGCG (UDP-glucose ceramide glucosyltransferase)
- CITED2 (Cbp/p300 interacting transactivator with ED-rich tail 2)
- GOLGA4 (golgin A4)
- PCBP2 (poly(rC) binding protein 2)
- IL1RAPL1 (interleukin 1 receptor accessory protein like 1)
- PDIA3 (protein disulfide isomerase family A member 3)
- BNIP3 (BCL2 interacting protein 3)
- EIF2AK2 (eukaryotic translation initiation factor 2 alpha kinase 2)
- EEF2 (eukaryotic translation elongation factor 2)
- HLA-A (major histocompatibility complex, class I, A)
- TIMP2 (TIMP metallopeptidase inhibitor 2)
- HELZ (helicase with zinc finger)
- UBE2E2 (ubiquitin conjugating enzyme E2 E2)
- C6orf62 (chromosome 6 open reading frame 62)
- USP9X (ubiquitin specific peptidase 9 X-linked)
- MAGI2 (membrane associated guanylate kinase, WW and PDZ domain containing 2)
- TPM1 (tropomyosin 1)
- PTPRK (protein tyrosine phosphatase receptor type K)
- INTS6 (integrator complex subunit 6)
- JMJD1C (jumonji domain containing 1C)
- ZNF292 (zinc finger protein 292)
- GOLGB1 (golgin B1)
- ANXA2 (annexin A2)
- MAML2 (mastermind like transcriptional coactivator 2)
- NEDD4L (NEDD4 like E3 ubiquitin protein ligase)
- SETD5 (SET domain containing 5)
- CLIC4 (CLIC family member 4)
- COL1A2 (collagen type I alpha 2 chain)
- UBA6 (ubiquitin like modifier activating enzyme 6)
- GPC6 (glypican 6)
- OPTN (optineurin)
- TAPBP (TAP binding protein)
- NHS (NHS actin remodeling regulator)
- ASAP1 (ArfGAP with SH3 domain, ankyrin repeat and PH domain 1)
